K562 BMS-911543 100NM 24H
Homo sapiens, Enrichr library Sciplex Drug Perturbation Signatures 2025

Set type: genes differentially expressed after treatment with a drug or compound
Resource: https://jaspar.elixir.no/

Up-regulated or higher (499):
AAK1, AARS1, ABHD18, ACAD10, ACBD3, ACSL3, ACSL4, ACSS2, ADAR, ADARB1, ADCY10, ADD2, ADD3, ADGRE2, ADNP, AFDN, AGO2, AHCYL1, ALDH1A2, ALKBH5, AMBRA1, ANAPC16, ANKRD11, ANKRD12, ANKRD13C,
ANP32A, AP1G1, AP2S1, ARHGAP18, ARHGEF12, ARID1A, ARID3A, ARID4B, ARL5A, ASAP1, ASCC3, ASXL1, ATAD2, ATAD5, ATF6, ATG5, ATL2, ATP11A, ATP11B, ATP6V0A1, ATRX, ATXN2, ATXN7L1, BACH2, BCAP29,
BCR, BHLHE40, BLM, BLOC1S6, BPTF, BRAF, BRCA2, BRIP1, BRWD1, BRWD3, BTF3L4, CABIN1, CALR, CAPZA2, CCDC91, CCT2, CCT3, CCT5, CCT7, CD44, CDC27, CDK19, CDKAL1, CDR2, CELF1,
CEP170, CEP350, CFAP70, CHCHD2, CHD6, CHID1, CLASP1, CLCN3, CLIC1, CLIP2, CLNS1A, CMC4, COPB2, COPG2, CPED1, CR1L, CREBBP, CSNK1A1, CSRNP1, CUL3, CWC27, CYBRD1, CYP20A1, DAPK1, DCAF5,
DCAF7, DCAKD, DCP2, DDX55, DDX6, DENND4C, DGLUCY, DHX57, DIAPH3, DMWD, DMXL1, DNAJC1, DNM1, DOCK8, DOT1L, DPP8, DST, DYNC1LI2, DYNLRB1, ECE1, ECI1, EEF2K, EGLN3, EIF1, EIF2S2,
ENO1, EPB41, EPC1, EPRS1, ERBIN, ESRRA, ESYT2, EYA3, FADS2, FAF1, FAF2, FAM114A1, FAM117A, FAM178B, FAM222B, FANCA, FANCC, FARS2, FBXO42, FBXW11, FDFT1, FDPS, FGF13, FGFR1OP2, FLNC,
FNDC3A, FOXK1, FOXK2, FTO, FUBP1, FUBP3, FUCA2, GALNT10, GARRE1, GART, GATAD2B, GLE1, GNAI3, GNB1, GOLPH3L, GPBP1L1, GPCPD1, GPHRA, GPR107, GRB2, GRTP1, GTF2IRD2B, H2AC6, HBA2, HBG1,
HDAC2, HDGFL2, HDGFL3, HECTD4, HECW2, HERC2, HIPK2, HLCS, HMBOX1, HMBS, HMGCS1, HSDL2, HSP90B1, IARS1, IARS2, IGF2BP1, IMMP2L, IQGAP2, IWS1, JMJD1C, KATNBL1, KCNK5, KDM5B, KIAA1958, KIF13A,
KIF18B, KLHDC10, KLHL20, KMT2E, KRT8, LDB2, LDHA, LDLR, LGR4, LIN54, LIN9, LOC112694756, LONP2, LPGAT1, LRBA, LRCH3, LRP8, LRPAP1, LRRC4B, LRRC61, LTBP1, MAGT1, MAML2, MAP3K14, MARCHF6,
MARCHF7, MARK3, MARK4, MBNL1, MBOAT1, MCM3AP, MCPH1, MEAF6, MECR, MEIOB, MEIS1, METTL2B, MFSD6, MGAT5, MICU1, MINDY2, MLH1, MLLT10, MOK, MORC3, MRPS35, MTDH, MTOR, MYBL2, MYH9,
MYLIP, MYO1D, MYT1, N4BP2L2, NCOA1, NCOR1, NCOR2, NDUFC2, NECTIN2, NEDD4L, NLK, NLRP1, NMT2, NOP2, NPEPPS, NPTN, NR2F2, NRDE2, NSD2, NSMCE2, NSUN4, NT5C3A, NUCKS1, NUP160, NUP62,
NUP98, OARD1, ODR4, OGDH, OGT, OSTC, P2RX1, P4HA1, PAN3, PARD3B, PARPBP, PARVB, PCDHB16, PCNT, PCSK6, PDCD7, PDPK1, PDS5A, PDSS2, PFKFB4, PHF12, PHTF2, PIGL, PIK3C3, PIR,
PITHD1, PITPNA, PKN1, PLEC, PLEKHA2, POLH, POU2F1, POU6F2, PPIP5K1, PPM1E, PPP2R5E, PPP3CC, PPP5C, PPP6R2, PRAME, PRKAG1, PRKAR2A, PRKCA, PRKCB, PSMD1, PSMD2, PSMD4, PTOV1, PTPN1, PTPRA,
PTPRC, PTTG1IP, QKI, QPRT, R3HDM2, RAB10, RAB11FIP3, RAB27A, RAB3GAP2, RAD18, RALA, RAPGEF1, RAPGEF2, RASA2, RBFOX1, RBL1, RBM33, RBM39, RCOR1, RELN, RERE, RFX2, RHBDD2, RIOK3, RNPEP,
RNPS1, RPAP2, RPL12, RPL35A, RPLP1, RPRD1B, RPS11, RPS16, RPS2, RPS23, RPS8, RRAS2, RSRP1, RUFY2, RUNX1, SACK1A, SAMD4A, SAMD4B, SAMD8, SAP130, SASS6, SCAF8, SDHA, SEPTIN6, SESN2,
SF3B2, SFMBT2, SIK2, SIL1, SKAP2, SKI, SLC25A1, SLC25A33, SLC25A37, SLC2A3, SLC39A11, SLC6A4, SLC6A8, SLC9A8, SMG5, SMG7, SNAP29, SNRNP200, SNRNP70, SNRPA, SNX25, SNX29, SNX6, SORBS1, SORCS1,
SOX5, SP100, SPATS2, SPG7, SQSTM1, SREBF2, SRP54, SRP68, SSR2, SSX2IP, ST6GAL1, STAT3, STAT5B, STEAP1B, STK40, STX5, STXBP5, SUMF2, SUZ12, TAC4, TADA2A, TAPBP, TARBP1, TBC1D14, TCERG1,
TCF7L2, TENT2, TFCP2, TFPI, TFRC, TGFBR3, TGOLN2, TIMM17A, TLN1, TMCO1, TMEM131L, TMEM164, TMEM41B, TMEM65, TMEM87A, TMSB10, TNNT1, TOP1, TOR1AIP2, TOX4, TRAF3, TRIM33, TRIP12, TRNAU1AP, TRPM7,
TSC22D2, TTC17, TTC19, TTC7A, TUBA1C, TUBB6, TXNRD1, TXNRD2, UBB, UBE2H, UBE2J1, UBE2Q2, UBXN2A, UNC13D, UNK, USP14, USP33, USP37, USP47, USP8, VPS41, WASHC5, WASL, WDR37, WSB1,
WTAP, XIAP, XKR3, XRCC6, XRN1, YWHAZ, YY1AP1, ZBTB35, ZC3HAV1, ZDHHC17, ZER1, ZFAND6, ZFPM1, ZFR, ZFYVE9, ZKSCAN1, ZMYND8, ZNF148, ZNF451, ZNF526, ZNF592, ZNF7, ZNF782, ZNF846

Down-regulated or lower (499):
PTK2, ZZEF1, MRPL13, ARHGAP21, YIPF6, HIP1, UBE2L3, ZFC3H1, MED13L, PABPC4, SMC3, MCM5, H2BC11, KDM1B, PRKDC, LEMD3, NCKAP1, SHPRH, PPM1H, PLCL1, TRUB2, TRIM56, CFDP1, PIP4K2A, PIBF1,
ACBD6, GON4L, ZMYM4, SLC16A1, KAZN, NUP155, RAB3GAP1, G3BP1, MAN1A1, RAB11FIP1, IGF2BP3, TRIM37, ZC3H4, TTC28, CMTM4, WAC, COMT, RPL19, SLC6A6, SEMA3A, ACER3, HCFC1, SETD2, INTS6, TMEM209,
TCF12, LTBP4, VCP, CDK13, SCYL2, NELFCD, RPS3, TOP6BL, ATP1B3, CENPF, NUP93, ARID2, PRELID1, EPS15, MED27, SULF2, SETX, SAMSN1, CYRIB, PIK3CB, PRRC2C, SPTAN1, HSPD1, SRPK2, HNRNPD,
GDI2, CAMKMT, CYB5B, SPTLC2, SMARCA2, MLXIP, CCDC18, FERMT3, ADAMTSL4, NONO, SSBP2, TERF2, LETMD1, MDM2, UBE4A, NCAPD3, NDFIP1, DDI2, PA2G4, MCCC2, LSG1, DDX39B, COX6C, PHLPP1, MBOAT7,
PRR11, NPLOC4, PKN2, GNGT1, AP2B1, HNRNPM, FOXP1, TOP2A, SEPTIN9, ARHGAP24, ANLN, KLHL18, NRDC, CALU, YTHDC1, LYRM7, HSP90AA1, CD46, TRAPPC12, ASF1B, CELF2, CDK12, ATAD3B, SRRM1, TLK2,
RPL34, MYO3B, BRCC3, SLC25A2, WWOX, ZNF430, RICTOR, DGCR2, MACO1, RPL13A, OSBPL8, COG5, NARS2, MTERF1, ACTR3, SET, VCF1, E2F3, CRY1, MECP2, GOLGA2, TRPC4AP, ABHD5, GPHN, ECPAS,
DPEP2, BMP2K, TIAL1, PUM3, MED13, RPL7L1, CUX1, PTPN12, COX20, RHOT1, LIN52, CASS4, PKP4, SKIC3, CRPPA, ETV6, MUSK, NR6A1, ATAD3A, CHCHD3, ARID1B, ADAMTS3, NUFIP2, PHKA2, ANTXR2,
CFAP161, AGAP1, SMC5, TRAP1, CHD4, MAPK1, RAB27B, SMIM44, BRD10, MEIS2, CAPRIN1, PAFAH1B1, ORC5, TP53BP2, SMYD3, SGMS1, MSL2, DNMT3B, TPR, NFATC2IP, HSPA9, IRAK1, LYRM4, PAFAH1B2, MAP3K20,
RBM15, MACF1, WDR44, DENND1A, PRR16, SLC35F2, CSNK2A2, RCC1, TJP1, LRP12, ATP6AP1, SLC25A13, EEA1, COMMD10, CADM2, SIPA1L1, DIP2B, HADHA, SENP6, PUS7, KCNK1, ENPP3, CLASRP, SLC1A5, ZEB2,
CDC42BPA, PHTF1, DNAJC11, AGPAT3, CEP192, PPP2R5A, GGA2, PPP1R9B, RNASE3, CDCA8, RBM26, DOCK11, KDM1A, FNIP2, RHEB, ZBTB20, RPL22, OSBPL6, SPRED2, MAN2A1, IKBKB, GRIN2D, ZXDC, AGK, USP34,
PEX14, HUWE1, CUL1, WNK1, ACACA, RPS5, VAC14, CCND3, LIN28B, BUB1, UBR3, ZDHHC14, DDX56, DENND4A, RACK1, PHIP, PMEPA1, ZYG11A, RPS21, TIMM23, SMC6, FNDC3B, NAV1, UBA6, SUPT3H,
IPO7, RBBP4, S100PBP, WDR7, DIAPH1, PROSER3, VWA8, MYH10, MKLN1, XRCC5, RAP1B, NUP43, TASOR2, METTL8, WDR33, SCAI, CDC42SE2, GSE1, AK1, SLC7A11, RCSD1, OSBPL9, HIC2, PI4KA, ATAD2B,
SLC20A1, SPOPL, CHD8, COPS3, ILF2, UBN2, COP1, RPL39, EEF2, FER, SFSWAP, PCDH9, LRP10, MRRF, ZNF770, SLC25A25, FYB1, SEC24D, LCLAT1, CTBP2, CDK17, RBL2, ASH1L, UTRN, TUT4,
CHD1, REST, SOS2, CERS6, SND1, EHBP1, MRTFA, USP32, STAG2, MAP4K4, DNAJC10, ZNF557, DCAF12, DNAJC9, SPAG9, LETM1, RREB1, PDXDC1, SLC30A9, GDA, ZFYVE28, EXT1, ADGRB3, CEP57L1, FBXO11,
PDS5B, TMPO, WDR26, SIK3, ATP2A2, TRRAP, ZNF611, SMG6, RAP1GDS1, SPPL3, SYNGAP1, CHD3, TRPS1, FBXW7, UBE2R2, LRCH1, RFX7, RNF168, EXOC4, SEMA4B, SOX6, ARHGEF2, BLTP3A, PCM1, SLF1,
RANBP9, RO60, SGTA, TNRC18, QSER1, ELF2, STRIP2, BIRC6, NUDC, RNF157, JARID2, CBFB, RAB7A, KHSRP, CMSS1, EVL, EIF4E, SREK1, PCNX4, HNRNPUL1, VASP, PIK3R4, MAST2, SEC31A, ABHD3,
RPL27A, SLC25A21, AFG3L2, THRAP3, TEAD1, NFATC3, ATP6V0D1, NIPBL, SUGP2, UBE3C, CNTNAP2, GLRX3, XPC, ACOT7, ASH2L, SENP5, TOMM40, RANBP1, CEP290, WDR43, PSMD5, SEC24A, SPIDR, BCOR, SSBP3,
FAM13A, PARK7, DHX15, GFPT1, SLC38A10, RESF1, GTF2E2, ANK3, MSH2, AGO1, GLMN, DIDO1, TMEM38B, ZFPM2, RNF216, EMC3, GOLPH3, CEP295, FBXL18, PTPRJ, CCT4, SUMF1, NSMAF, TANK, GOLGA4,
CHST11, CCAR1, HELZ, NCOA2, POLR1B, MKI67, NDC1, CMIP, DHDDS, MDN1, ACTN4, VPS13A, BAZ1A, NAP1L1, MIB1, PABPC1, TUBB, NDUFS8, LBR, URI1, PRELID2, BBX, CNOT1, SUSD6, MEF2C,
INSIG1, ANXA11, HNRNPF, PNPT1, LRIF1, ELP4, CFAP44, ARL15, MBOAT2, USP24, WRN, PHACTR4, TBL1XR1, RNF10, NUCB2, AGPS, RPS6KA3, CSPP1, SF3A3, BABAM2, TMEM181, UBE3D, ABL1, SLC38A2
